Organism: Homo sapiens
Source: Enrichr library LINCS L1000 Chem Pert
Set type: genes differentially expressed after treatment with a drug or compound
Resource: https://clue.io/

Up-regulated or higher (22):
BEX1, CCDC92, CHN1, CYP4B1, DEGS1, DUSP1, FN1, IFI6, IGF2BP3, MBTPS1, NPTX2, NVL, PAPSS2, SLC1A4, SPARC, SQSTM1, SULT1A1, TERT, TRIM2, TUBA1A, VDAC1, WIPI1

Down-regulated or lower (47):
ADAM12 ALDH1A3 AMD1 AQP1 ASPN CAV1 CCL18 CDC20 CEACAM6 CFB COL6A2 CPA3 CTSZ CXCL1 CXCL5 CXCL6 CYP1B1 EFEMP1 EREG F3 FGFBP1 G0S2 GALNT3 HAT1 IFRD2
JCHAIN KRT18 LTF MARCHF6 MSX1 MYBPC1 PDZRN3 PFKFB3 PLA2G2A PXMP2 SERPINB5 SFRP4 SKP2 SLC2A5 SOD2 SUB1 SULF1 TFPI2 TNFAIP6 ZDHHC6 ZFP36L2 ZNF91

Gene list: LJP009 HT29 24H-KIN001-220-10
